Gene list: SUCNR1 knockdown 96h PC3
Species: Homo sapiens
Database: Enrichr library L1000 Kinase and GPCR Perturbations
Set type: genes differentially expressed after knockdown, knockout, mutation or overexpression of the named gene
Resource: https://clue.io/

Up-regulated or higher (300):
PDE12, SPOCK3, B3GALT5, RALGPS2, IL37, FRMD4B, GSTA3, FERRY3, CCAR2, FLJ11292, APP, MYO1D, ATAD5, NPY6RP, CDK17, RMC1, MARCHF2, C5, BTRC, DELEC1, GON4L, CHTOP, USP10, SCRN3, LAMA3,
DLGAP2, GNAT3, MAP2K1, DCAF8, HSF1, DNAJB2, RNF186, PPP2R2D, TRANK1, PRKCQ, PCDHA6, HECW1, ELP4, OR2J3, ADRA1B, SCN11A, DENND2D, PARK7, KRT85, PRDM12, LOXL3, GABRA4, HNRNPH3, IGHM, PCDHGB6,
PDHA1, NAT8B, FSHR, CHRM5, AVPR2, TACR3, AVPR1A, FLRT1, CARTPT, GRB7, HYOU1, ADK, PSORS1C1, ERICH1, LMAN2, CDH9, AFDN, OR2W1, SAYSD1, TMEM144, LOC145678, NR5A1, LALBA, CDCA8, GJA9,
MAMLD1, WDR7, BLNK, TCEA1, H3C6, FBP1, TMEM8B, SLC35A1, TNS2, HSPA4, TEP1, MED14, H3C8, DTX3, DCAKD, POLR1E, POU6F2, WNT1, SPATA31F2P, TRADD, STK17A, FLJ13224, FNDC3A, GPR137, PLEKHA8P1,
MARF1, MMP2, HCN4, DOT1L, TOX4, NDUFS6, ADPRH, CD40, TPRKB, TRIM48, MMP17, AZIN1, MRPL41, FLJ42627, SUGP1, EPM2A, ROBO3, PPP4R4, FARP2, GDNF, DAGLA, MED25, SMAD5-AS1, TRIM13, SPAG11A,
TEK, ZCWPW1, ARHGAP28, TEAD4, CABP2, FBXW10B, HPCAL4, LHCGR, ROGDI, LRRC14, MBTD1, OR3A3, RHD, ANP32A-IT1, KDM6B, RPL3, TRIM2, H2BC14, TEX15, GRIK3, RBM41, HSBP1, NCDN, TCEAL2, TMEM151B,
BCKDK, AP4E1, CABP1, OR2C1, TJAP1, SCNM1, CDC14A, FTL, ARPIN, GRM5, SMARCD1, HCRTR2, ASH1L, CDH18, ABHD4, PGM3, ZNF471, NPBWR2, C3orf36, TP73, ZBTB44, TACR1, DOC2B, ZC3H7B, ITIH2,
BCORL1, ADAM30, OR11A1, PYHIN1, GPR3, CHD5, KCNA1, GPRIN2, HOXB5, SELENOW, CH25H, DSCR4, CHAT, SLC7A10, GDPD2, PRAME, CHD2, RASL10A, DLEU1, GAD2, GABRR1, GARRE1, GBX1, EXOC6B, APBB2,
LOC100093698, ECM1, SWAP70, CTBP2, MT1F, SNX13, BMI1, TRPM1, NR5A2, TAS2R3, ZIC4, LINC01587, PIK3CD, GMNN, ZNF74, AQP7, KIAA1654, ZXDB, ACVRL1, AFAP1, GRIA4, AIRE, PPARA, ADAMTS1, SLC9A3,
GRM7, KLHL18, PLEKHM1, RTCA, VAMP1, GDF11, AKAP5, STAB2, OR10H2, RAD1, OR1A2, LTN1, MAPK9, DRC11, KIR2DL1, B3GALT2, TSPAN2, SOX12, OSBPL10, ALAS1, DLL3, PITPNM3, GRPR, IGKV1-5, WWC1,
TESK1, SMIM2, NABP2, ZMYM6, AGGF1, DIAPH2-AS1, IFNGR2, PLXNB3, ANXA13, BET1L, TDRD12, SMG7-AS1, SV2A, PCDHA9, UBE2J1, FBXW12, TRIM10, PTPN1, GPALPP1, EFL1, SLC24A2, PLEKHG6, RPIA, ADAM3A, DAB1,
H3C12, FGFR2, ANXA2P1, CYRIB, AMH, CHRNB4, EPB41L5, SPAST, C1orf159, MYOZ3, OR2J2, KLHL4, KCNJ5, LINC00652, PLSCR2, GCKR, CZIB, PRM2, KIF17, FLJ22184, SCAMP5, CD40LG, PI4KA, CSPG4, TMEM158

Down-regulated or lower (300):
TP53BP2, PLA2G6, RPL10, CEP85, RNF10, CD8B, SERPINA3, TMEM80, CLEC1A, KDM3A, SPRED2, RAB1B, RARA, TTC13, CLCN7, STK25, ENOSF1, SLC25A17, EMP3, TAS2R7, LMTK2, COL6A1, SCARA3, RBM25, ZNF234,
ABCE1, IRS4, TNP1, LOC79999, WDR3, ANKRD7, TRMO, TMEM212, PAK6, LBR, TRIM31, KANK2, YAF2, LZTS1, ZNF613, DNAJC3, RGS14, ZBTB7C, RBM14, RBM26, PIN1P1, DBR1, SIRPB1, DNAJB12, PPP1R8,
CALCA, NOP16, SMURF1, TCL6, SHPK, KLK15, APEX1, AP5S1, FGF16, ATP2C1, GADD45G, JADE1, RHEB, UTP20, CST8, CHRNA2, PRR16, RAB9BP1, GCH1, PLA2G15, FGF17, FOXL1, KCNQ4, ZNF783, SMARCA4,
TTTY2, CDC45, H4C13, NR0B1, OTOF, UBE2A, ARL4D, ESF1, PTAFR, GRIP2, SNRPD1, FRMD8, MAGEL2, INSL6, MYOG, TOP3B, PADI1, GRM1, DNAJC11, XPA, MTMR1, HACD3, IMP4, SLC25A40, PRPF4,
LGALSL, RPRM, CNGB3, IFT88, DNM1, ASXL1, ZNF271P, ATP12A, MYD88, IL12A, VPS28, TIMM8A, FHL3, RAB11A, SH2B1, ELAVL2, GPR50, WWOX, PRR7, RNF126P1, CD82, WDR44, TEDC2, CALU, DPY19L2P2,
BRD8, MTHFD1, FAM66D, FCGR1A, POU3F4, ANGEL2, ALDOAP2, KLHL29, MAPK1IP1L, ZBTB48, PLOD1, CORO7, PIN1, CAMKK2, KIF25, NECAB3, NCAPH2, ADO, USP7, NOL4, TCP10L3, BORCS8, MSH6, MUL1, ARFRP1,
ALOX12B, SCNN1G, CNPY2, H2AC4, ZNF197, NAMPT, KCNC2, ABCB8, CALY, TIMM9, CD96, NAA80, TRRAP, RCHY1, TPCN1, GABRG3, NR2F6, AFG3L2, RFX2, STAG3L4, RBL1, AGFG2, CDK10, SCML2, DCTD,
MLL4, PHF8, CCNB1, TECR, ZMPSTE24, GJB3, WAS, TNPO2, ATF7IP2, LARGE1, RHO, HNRNPK, SLC18A3, ENTPD2, ZMYND11, PIAS2, PROS1, CD300C, MON2, FAM182B, TIMELESS, PITX3, TRAV8-3, HS3ST3B1, RNF8,
CPS1-IT1, PSG11, NRF1, GPX2, A4GALT, GPX3, OCRL, CYB561, PLCG1, SH3BGR, CRYGD, SNCB, LOC100507284, SETD3, SPX, METTL17, MFAP3, CAPN15, SLC41A3, BTBD3, PRKACG, GFRA3, NEFM, ALLC, FASLG,
SUZ12P1, VSX1, ASCC3, DNTTIP2, ARL1, IFNA6, TYW1, CCDC59, FOXE1, KHDC4, LOC284244, IL36A, PCDHB13, ABAT, YBX2, ZBTB11, FNBP4, NAGPA, KYAT1, CLK4, CHRNA1, ZSCAN5A, ST8SIA2, NELFA, AMPD3,
ODF1, EBF2, IMPG2, SLC35F2, FOXJ3, MCM3, ERGIC3, NOP14, FBRS, POMT2, RPA3, PCNA, PRSS22, FHL5, DNM2, PRDM16, PBRM1, ZFYVE16, POLR1G, BRMS1, PDE6A, SSNA1, ARID4A, GEMIN4, SMG6,
ARHGAP6, PTCD1, UBOX5, RBMX2, GPR45, LYN, OXA1L, FBXL8, TENM4, NUP85, BCL2A1, HSPA8, SLC39A9, ARIH2, SFI1, MAK16, TFAP4, AMELY, FKBP6, AZGP1P1, DNALI1, EFCAB6, CPLX2, POLR2B, PSMD9
